CPC006 HA1E 6H-BRD-K45399554-10.0
Homo sapiens, Enrichr library LINCS L1000 Chem Pert

Set type: genes differentially expressed after treatment with a drug or compound
Resource: https://clue.io/

Up-regulated or higher (30):
- CIZ1 (CDKN1A interacting zinc finger protein 1)
- PTK2B (protein tyrosine kinase 2 beta)
- CD7 (CD7 molecule)
- DICER1 (dicer 1, ribonuclease III)
- GNAT1 (G protein subunit alpha transducin 1)
- CCDC144A (coiled-coil domain containing 144A)
- NOTCH1 (notch receptor 1)
- BTF3P11 (basic transcription factor 3 pseudogene 11)
- CA12 (carbonic anhydrase 12)
- ABCA4 (ATP binding cassette subfamily A member 4)
- TRAPPC3 (trafficking protein particle complex subunit 3)
- TRIM13 (tripartite motif containing 13)
- C5 (complement C5)
- MNAT1 (MNAT1 component of CDK activating kinase)
- GTF2E2 (general transcription factor IIE subunit 2)
- COL1A1 (collagen type I alpha 1 chain)
- DSG2 (desmoglein 2)
- CBFA2T2 (CBFA2/RUNX1 partner transcriptional co-repressor 2)
- CLTA (clathrin light chain A)
- OXA1L (OXA1L mitochondrial inner membrane insertase)
- ADH5 (alcohol dehydrogenase 5 (class III), chi polypeptide)
- CYP2W1 (cytochrome P450 family 2 subfamily W member 1)
- MELK (maternal embryonic leucine zipper kinase)
- HSPH1 (heat shock protein family H (Hsp110) member 1)
- BATF (basic leucine zipper ATF-like transcription factor)
- SNCA (synuclein alpha)
- ASRGL1 (asparaginase and isoaspartyl peptidase 1)
- ERG28 (ergosterol biosynthesis 28 homolog)
- NAXD (NAD(P)HX dehydratase)
- C2CD5 (C2 calcium dependent domain containing 5)

Down-regulated or lower (13):
ABCE1, ANKRA2, APEH, ARHGAP25, ARID5B, CHI3L1, CLINT1, DKK3, GOLGA1, PLEKHH3, RGS2, ZSCAN12, ZSCAN16
